Set: Ligand Discovery Fragment-Based Screening GSE90731 1
Species: Mus musculus
Database: Enrichr library RNAseq Automatic GEO Signatures Mouse
Study: GSE90731
Set type: genes differentially expressed between conditions of a GEO RNA-seq study

Up-regulated or higher (250):
Ackr3, Adam33, Ahcy, Aim2, Ak4, Aldh18a1, Aldh1l2, Ankrd37, Apol9a, Apol9b, Aqp5, Arhgdib, Arhgef2, Arhgef3, Asic1, Asns, B2m, Bcat1, Bhlhe40, Bmal2, Bnip3, Bst2, Bub1b, C1galt1, C1rl,
Capn6, Casp4, Cavin2, Ccnb2, Cdc20, Cdkn3, Cenpa, Ciart, Cln6, Cmas, Cnrip1, Commd7, Csf1, Cth, Ctnna2, Cxcl10, Cyb561, D030056L22Rik, Ddx60, Ednra, Egln1, Eif4ebp1, Emg1, Emp1, Eno1,
Eno1b, Eno2, Erdr1x, Ereg, Ero1a, Ets2, Exosc8, Faim2, Fam110a, Fam110b, Fam162a, Fbln1, Fbln2, Fbxo2, Fmnl3, Fzd1, Gars1, Gbp2, Gbp3, Gem, Glrb, Gm10036, Gm10284, Gm10291, Gm10401,
Gm12286, Gm12416, Gm13394, Gm13882, Gm15793, Gm3222, Gm4217, Gm5855, Gm8100, Gng5, Gpc1, Gpr141, Gpsm2, Grik2, Gys1, H1f0, H2-D1, H2-K1, H2-Q1, H2-T22, H2-T5, H2az1, Hadh, Hapln4, Hdgf,
Herc6, Hk2, Hoxa7, Dap, Ica1, Ifi27l2a, Ifi47, Ifit1, Ifit3, Igfbp4, Iglon5, Igsf8, Igtp, Il13ra1, Il1rn, Immt, Inava, Ipo5, Irf1, Irf7, Irf9, Irgm2, Isg15, Isg20l2, Jmjd6,
Jmjd8, Kcnk3, Rbp2, Kif21b, Knstrn, Krt15, Krtcap2, Lacc1, Lama5, Ldha, Lgals3bp, LHFP, Lmo4, Ly6e, Magel2, Map2k6, Mdfic, Medag, Mif, Mnd1, Mrpl35, Mrpl9, Mrps35, Msln, Mtcl1,
Mthfd1l, Mtmr14, Mx1, Mx2, Ncald, Ndn, Nek6, Niban1, Nnmt, Nod1, Oas1a, Oas2, Oasl2, Oxa1l, P4ha1, Paip2b, Pals2, Parp10, Parp12, Parp9, Pck2, Pde1a, Pde4b, Pdgfc, Pdk1,
Pfkl, Pgam1, Pgk1, Phactr1, Phf11b, Phgdh, Plat, Plau, Plekha2, Plp2, Pon2, Prcc, Prelid2, Prmt2ip, Psma5, Psmb10, Psme1, Psme2, Ptk2b, Raet1d, Raet1e, Rap2a, Rdm1, Reep4, Rhox5,
Rigi, Rit1, Rps6ka1, Rtp4, S1pr1, Sap30, Sars1, Sema7a, Sfxn5, Spp1, Slc16a1, Slc25a13, Gda, Slc2a1, Slc38a1, Slpi, Socs3, Sox11, Spon2, Spsb1, Stard4, Stat1, Stc1, Stmn1, Synpo,
Tent5a, Tgfb2, Tgfbi, Timp1, Tlr2, Tm4sf1, Tmem37, Tns4, Tpi1, Tram1l1, Trim25, Trim59, Trim9, Triobp, Tspan7, Ttll12, Usp18, Vegfc, Vldlr, Wnt6, Xaf1, Xlr, Zbp1, Zc3hav1, Zfp618

Down-regulated or lower (250):
4930432E11Rik, 6430548M08Rik, Abat, Ablim1, Acbd5, Ackr4, Actn3, Adam11, Adam12, Adam23, Adamts5, Adamtsl4, Adgrg2, Adh1, Akap12, Akr1c14, Ankrd12, Ankrd13b, Ankrd16, Aoc3, Apbb1ip, Apc2, Arhgap44, Arid4a, Arl5b,
Aspn, Asxl2, Atl1, AW146154, BC048403, Bdnf, Cacna2d1, Calml4, Camkk1, Catsperg1, Ccbe1, Cd302, Ceacam1, Ceacam2, Cebpd, Celf2, Clcn4, Clec3b, Cnksr3, Cnmd, Col20a1, Coro6, Cpeb1, Crebrf, Crim1,
Cxcl13, Cyb5d2, Cygb, Cyp2f2, D030025P21Rik, Daam2, Dapk1, Dennd2b, Dhx40, Dnaaf9, Dnajb9, Dnajc1, Dock4, Dpysl3, Dtna, Dtnb, Dync2h1, Rho, Ecm1, Eeig1, Emb, Epas1, Nbl1, Eya4, Ezh1,
Fam107a, Fam228b, Fbxo31, Fgd4, Fgfr2, Fgfr3, Fitm2, Fmo2, Fst, Gfod1, Ggt5, Gjc1, Gm10123, Gm10330, Gm13722, Gm18782, Gm28230, Gm3052, Gm34314, Gm5537, Gm5886, Golgb1, Gpc4, Gpr155, Gprin3,
Grhl1, Gria3, H2af-ps2, H3c15, Hacd3, Hal, Hdac4, Hlcs, Hmgcs2, Hoxd4, Hyal1, Igf1, Il4ra, Inhba, Itga6, Itsn1, Kcnip3, Kera, Kitl, Ldah, Lims2, Lmln, Lpgat1, Ltbp2, Man1a,
Map4k5, Map7d2, Masp1, Mdga1, Megf9, Mfap3l, Mfsd2b, Mia3, Mid2, Mindy3, Mks1, Mmp13, Mmp15, Mocs1, Mrgpre, Nacc2, Naip1, Ncoa7, Ndor1, Net1, Nin, Npas3, Nqo1, Nrbp2, Nrg1,
Nrip1, Ogn, Omd, Ophn1, Ostm1, Oxr1, Pals1, Pam, Pam16l, Paqr4, Paqr8, Pcdhb11, Pcdhb14, Pcdhb15, Pcdhb17, Pcdhb22, Pcmtd1, Pcolce2, Pctp, Pex11a, Pgap6, Pip4k2a, Plcxd2, Pltp, Pnpla7,
Pnpla8, Porcn, Ppp1r2, Prcp, Prkdc, Prnp, Prune2, Pter, Qsox2, Rab11b-ps2, Rab12, Ramp2, Rasa2, Rasa3, Rassf2, Rdh10, Rhobtb3, Rnd3, Rnf125, Ro60, Rora, Samhd1, Sav1, Selenop, Shpk,
Slc16a11, Slc22a5, Slc2a13, Slc46a3, Slc5a3, Slco3a1, Slit2, Smarca2, Spidr, Srgap1, Srp54a, Ssc5d, Stim1, Sulf2, Sult1a1, Svep1, Synj2bp, Synm, Tank, Tasp1, Tbce, Tcf7l2, Teddm2, Tiam2, Tiparp,
Tlr4, Tmem170b, Tmem181a, Tmem181b-ps, Tnn, Togaram1, Ube2q2, Ube2v2, Upf2, Ush1g, Vsig10l, Wnk4, Wwp2, Xxylt1, Ypel2, Zbtb20, Zbtb4, Zfp1009, Zfp386, Zfp518a, Zfp53, Zfp658, Zfp759, Zfr2, Zkscan3
